asthma DOID-2841 human GSE31773 sample 712
Homo sapiens, Enrichr library Disease Perturbations from GEO

Study: GSE31773
Set type: genes differentially expressed in disease samples or models against controls
Resource: http://www.ncbi.nlm.nih.gov/geo/

Up-regulated or higher (314):
A2M-AS1, ABCG1, ACTL9, ACTMAP, ACVR2A, ADAM1A, ADAMTS3, ADAMTSL2, ADIRF-AS1, ADM5, AKIRIN1, ALDOAP2, ALOX5AP, ALPP, ANKRD34A, ANKRD36B, ANTKMT, ANXA3, APTR, ARFGAP3, ARG1, ARL14EP, ATP6AP1, ATP8B4, AZU1,
BORCS7, BPI, BST1, C12orf75, C17orf67, C3AR1, CAMP, CASP14, CCDC167, CCDC63, CCL5, CCR6, CD24, CD63, CD8A, CDK18, CDK2AP2, CEACAM6, CEACAM8, CEBPE, CFAP119, CFHR1, CGB5, CH25H, CHI3L1,
CHN1, CHST12, CHSY1, CLC, CLYBL-AS2, COL18A1, COL23A1, CPAMD8, CPNE2, CPTP, CRISP3, CROCCP2, CSTA, CTSA, CTSG, CUZD1, CYB5R4, CYBC1, CYFIP1, CYP20A1, CYP4F12, CYP4F3, CYSTM1, DCLRE1A, DCST2,
DEFA3, DEFA4, DEFB104B, DEGS1, DGKI, DKFZP566F0947, DKFZP586I1420, DMBX1, DNLZ, DUSP2, DUSP23, DUSP7, E4F1, ELANE, ELMO3, ENDOG, ENO2, EOGT, EOMES, EP300, ERCC3, EVA1C, FAM13B, FAM177A1, FBXL19,
FBXL8, FCN1, FGG, FOLR3, FXYD7, GADD45A, GCA, GCKR, GCNA, GGTA1P, GMCL2, GOLGA4, GPAT3, GSDMD, GSE1, GYG1, GZMA, GZMK, H2BC15, HAUS6, HCK, HECTD3, HOXC9, HP, HSPA1A,
HSPBAP1, IGFBP3, IGFBP7-AS1, IL10RA, IL18R1, IL18RAP, ILF3-DT, IMPG1, IQCJ-SCHIP1-AS1, ITGAM, ITGB2-AS1, KANSL1-AS1, KATNIP, KBTBD3, KEAP1, KHDC3L, KLHL21, KRT13, L3HYPDH, LAIR2, LAMA5-AS1, LCN1, LCN2, LEAP2, LIAT1,
LILRB5, LINC00260, LINC00324, LINC00536, LINC01252, LOC100127972, LOC100128737, LOC100128751, LOC100131993, LOC100287024, LOC100290036, LOC100506816, LOC100506848, LOC100506880, LOC100507307, LOC100507328, LOC100507625, LOC100509683, LOC100510009, LOC100510093, LOC220729, LOC283357, LOC285000, LOC338620, LOC554174,
LOC729162, LRP11, LTB4R2, LTF, LYZ, MAP3K5, MBOAT1, MGAM, MGMT, MIAT, MICAL1, MIDEAS, MMP8, MMP9, MNDA, MPO, MS4A3, MSMO1, MYO1F, MYO1G, NCF4, NEFL, NIBAN1, NPDC1, NPIPB5,
NQO2, NR1D2, NSG1, NUP85, OLFM4, OLR1, ORM1, ORM2, P2RY2, PCDHA10, PELI2, PF4V1, PINX1, PLBD1, PLP2, PMS2P9, POLR2J2, POLR2J3, POM121, PPP1R16B, PREX1, PRKX, PROM1, PRPF40B, PRR34-AS1,
PTGER2, PUS7, PYCR3, PYGL, RAB13, RAC3, RANBP9, RAP1GAP2, RASA4, RASGRP3, RETN, RNASE2, RNASE3, RNF111, RNF125, RNF126, RPL39L, RPS6KA2-AS1, S100A12, S100A8, S100A9, S100P, SCGB3A1, SCRIB, SELENOM,
SEMA4D, SEPTIN1, SGK3, SLC22A15, SLC26A11, SLC51B, SLC75A1, SMAD5-AS1, SMIM31, SNAI3, SNHG3, SNX10, SOCS2, SOX21, SPATC1L, SPEM2, SRGN, ST8SIA1, STOM, SUPV3L1, TAC4, TAF5LP1, TAFA1, TBXAS1, TCEAL3,
TCN1, TCP11, TDRD7, TEX30, TICAM1, TIGD1, TIGIT, TIMP1, TMEM191A, TNFSF8, TPO, TPST2, TRAPPC2, TRIM73, TTC7B, TTYH2, UGCG, UTP20, VSTM1, WDR86-AS1, WEE2-AS1, XIST, YPEL4, ZBTB34, ZC3H12D,
ZDHHC11, ZDHHC23, ZNF195, ZNF204P, ZNF268, ZNF30, ZNF367, ZNF514, ZNF663P, ZNF667-AS1, ZNF782, ZNF808, ZNF83, ZNF880

Down-regulated or lower (286):
OR7D2, KRT24, HBB, AQP8, LOC157503, HLA-DMB, LOC100507448, ZNF324, PCOLCE-AS1, LGALS2, RNF139-DT, CYP11A1, LOC101928505, BATF3, MAGEA3, LOC100289026, PLA2G2C, CALM3, LOC338963, LINC00408, HERC2P9, LOC284395, FBXO15, RPRM, KCTD12,
MIR503, TMEM225B, DDX3Y, FNDC1, CCZ1B, NBPF8, PGM5P1, RAMP3, THEMIS, PARG, KRTAP1-5, HLA-DQA1, PRAMEF1, LINC00905, RTL9, ODC1, GAN, DPP10-AS1, TRDV3, FGFBP2, PLK2, PKIA, GPX3, CPVL, DNAJC15,
H2AC6, LINC02899, EWSAT1, LINC01204, AMY2B, TP53TG3B, CX3CR1, LINC01215, IGHV7-81, MATCAP2, MS4A5, FRK, DNAAF6, LOC100505937, MAGEH1, TMC1, CD1C, TCF7L1, INSM2, PLEK2, RPL21P28, LINC01222, SLC23A1, OR4F29, ATP6V1G2,
FOXM1, HOXC6, CHST2, ARRDC3, SLCO4A1-AS1, NEGR1-IT1, SMPX, IGHG2, HCG22, HMHB1, JCHAIN, LHFPL3, ID2, IGSF5, NCAPG2, MYOM2, LOC100507397, GNLY, TMEM101, LOC153910, WFDC21P, TRIM48, HLA-DRB1, FAM90A1, FAM167A-AS1,
LINC00466, OTUD6B-AS1, VN1R2, SLC39A11, HAND2, KDF1, VCAN, ULBP2, SDHAF3, ANKRD20A2P, LINC00315, MPEG1, SPRY2, RHCE, RPS21, PLA2G2A, RHPN1-AS1, TRMT11, CALHM6, LINC00887, LOC100128554, PRSS23, NET1, LOC100506585, RAB34,
KNCN, DDIT4L, ZNF835, RPS4Y1, ZNF528, FRG1, CASC23, KLRD1, GPR137C, SLC35D4, CHODL, CTNNA2, TGFBI, MYO5C, LINC02873, LOC100996286, MT-CO3, CYP2B7P, NMUR2, SLC7A13, LY75, NOG, LOC100128909, LOC100289641, EPHX2,
AMOTL2, IL1RAPL2, EIF1AY, METTL21EP, HLA-DRB4, FLVCR1-DT, CTSL, CAMK4, GCOM1, PDIA5, SOWAHA, ACVR2B-AS1, LOC100507140, CST3, LOC283887, VPS9D1-AS1, CDH3, HMOX1, ZNF490, LOC153684, LOC100506051, HSPB3, TRIP13, HLA-DRB5, CYLC2,
USP32P2, RBM6, SIGLEC15, NHEG1, LOC100510649, LOC284939, FRG1BP, ZNF583, CHI3L2, CD40LG, SH2D4B, MIR4500HG, SAXO2, MYOCD, AKR1B10, LOC146795, VWCE, MPP1, LINC01241, CKS2, HBA1, GMNC, VN1R3, CHCHD4, SCML1,
LOC642846, LRRN3, PCBP1, H19, GPR18, DAB1, PCDHGB6, SATB1, LOC100288069, SNAP91, KDM5D, B3GALT1, OR51I2, LOC100507277, LINC00879, OR2C1, HLA-DQB1, ZBTB7C-AS2, PLCD4, SAAL1, DOK5, DSTNP2, ZNF559, IFNA7, LCT,
LOC100288693, MRAP2, LOC101927348, LOC100131316, LOC100133583, GLDN, MEFV, LOC101927650, MLLT11, CALHM3, LOC441179, DAZ3, SHTN1, GINS1, HLA-DRA, GPR160, LOC100505983, C6, TEKT4P2, PRM3, NAPSB, RNASE6, PRINS, PHKA1-AS1, RSPO3,
LOC728613, LHFPL5, POU4F2, PPP1R13L, HLA-DPA1, LINC00920, PHOX2B, RUBCNL, GRHL3, LINC00664, HSD11B1, HEPACAM2, H2BC12, PPP1R1B, NHLH1, ISOC1, LINC01181, IFIT5, BCDIN3D, CLEC10A, HLA-DPB1, ADIPOQ, RRAS, LINC01551, MZT2A,
SNAI2, LOC100506497, LOC100507190, BBS10, HBG2, LOC646214, CPA4, IQUB, USP9Y, OPHN1, SRD5A3-AS1
